Gene list: LJP006 LNCAP 24H-MK-2206-0.37
Species: Homo sapiens
Database: Enrichr library LINCS L1000 Chem Pert
Set type: genes differentially expressed after treatment with a drug or compound
Resource: https://clue.io/

Up-regulated or higher (68):
ABAT, PECR, DPYSL3, CST3, GOLGA8A, ITGAV, ADO, MME, CPE, KCNN2, E2F2, MICAL2, DDX42, SFTPA2, MMP9, SELENOP, ABCC4, SPP1, SLC1A1, VCL, SLC35E2B, RBM47, IRS2, PDGFC, IFI27,
TNS3, MAOA, TPP1, TM7SF2, LDLR, SOX4, ECM1, IGFBP3, FOLH1, DNAJC12, BST2, BCAM, TUBA1A, TIMP1, NKX3-1, SAT1, SESN1, KMT5B, FNBP1, SEMA3C, RAMP1, C1RL, KDM4B, GOLGA8B, CD9,
THBS4, EGR2, SPATA20, NEAT1, IL1R1, ZMIZ1, GOLM1, RASSF2, STEAP1, CHI3L1, PRKCA, KCNMA1, PCCA, SERINC5, PLEKHM1, IFITM1, CFB, AMACR

Down-regulated or lower (147):
ADM, AKR1B1, AKR1B10, ANP32E, APOBEC3B, ASF1B, ASPM, ATAD2, BIRC5, BRCA1, BTG3, BUB1, CCNA2, CCNB2, CCNE2, CD38, CDC20, CDC6, CDCA3, CDCA4, CDCA8, CDK1, CDKN1A, CDKN3, CDT1,
CENPA, CENPF, CENPN, CENPU, CEP55, CHEK2, CKS1B, CXCL10, CXCL12, DEPDC1, DKK1, DLGAP5, DONSON, DSCC1, DTL, EBP, EDNRB, EXO1, EZH2, FANCI, FEN1, FOXM1, FXYD5, GATA3, GINS1,
GINS2, GPM6B, GTSE1, GZMB, H1-10, H2AX, H4C3, HJURP, HMGB2, HMMR, HOXB7, ID3, IGHD, IGHM, IGKC, IGKV4-1, IGL, IGLJ3, ITGA6, KIF11, KIF15, KIF20A, KIF23, KIF4A, LIG1,
LMNB1, MAD2L1, MAMLD1, MCM10, MCM3, MCM4, MCM5, MCM6, MCM7, MELK, MKI67, MRPS2, MYBL1, MYBL2, NCAPG, NCAPG2, NCAPH, NDC80, NEFL, NEIL3, NEK2, NID2, NQO1, NUSAP1, OIP5,
PBK, PCLAF, PHGDH, PIMREG, PKIA, PLK1, PLK4, POLE2, PRC1, PRIM1, PSAT1, PTP4A1, PTTG1, RACGAP1, RAD21, RFC2, RFC3, RFC5, RNASEH2A, RND3, RPL39L, RRM1, RRM2, SHCBP1, SMC2,
SMC4, SNAP25, SPC25, STMN1, TAC1, TACC3, TIMELESS, TK1, TMEM47, TMPO, TOP2A, TPX2, TRIP13, TSPAN13, TTK, TUBB, TYMS, UBE2C, UBE2S, YKT6, ZWILCH, ZWINT
